Organism: Homo sapiens
Source: Enrichr library L1000 Kinase and GPCR Perturbations
Set type: genes differentially expressed after knockdown, knockout, mutation or overexpression of the named gene
Resource: https://clue.io/

Up-regulated or higher (300):
RPL34, PCDHA9, TIAL1, KIF25-AS1, FCHO1, ZNF484, ATXN3L, RPS3A, LOC100505960, PAFAH2, MCF2, NPY6RP, KLF8, ADAM18, HTR1D, KSR1, MIP, ADCYAP1R1, ANKRD36BP2, BPNT1, ATP8B3, ARL4C, HPS1, ZNF334, MAGEB3,
SLC2A4, WNT7A, DELEC1, AICDA, AGRP, OR10C1, ZNF254, SPAM1, PADI1, WNT2B, TPT1, GDNF, SEC14L3, GAS8-AS1, ZIC3, MAU2, CHRNB3, KRT32, SLCO5A1, AGBL3, LOC1720, SCNN1G, TP73, TAS2R7, IFNA8,
KIAA1661, ATP6V1D, RPS12, MPL, ITGB1, KDM5B, ARHGEF4, MASP1, OR3A2, ZNF362, ZNF780B, HTR7P1, FGF22, RSU1, LINC01565, USH2A, CEBPD, SLC4A5, LRIT1, ALS2CL, FCGR1A, RPS14, KCNH6, CACNA1G, N4BP2L2-IT2,
LOC441204, PCDH11Y, FLII, TRIM13, PCDHA5, DNAH2, ZNF442, TBX4, GGA3, PLA2R1, KLHL20, KRT19P2, AMELX, PRKN, GPR135, RPL37, FZD1, OR1E1, CACNA1H, NPC1, SPATA31F2P, CHRNB4, ZNF157, P2RX6, PAX8,
KRTAP9-9, DTNA, MTO1, P2RX2, TAS2R9, PAPOLB, BCO1, PAX4, LINC03124, DRD3, PSG7, ZNF407, TRADD, RARS2, VN1R1, HCRTR1, CLDN14, DRICH1, TPT1P8, RO60, WSCD2, ABL1, WFS1, IFNA5, MAPK4,
MINDY1, OR12D2, VSX1, H4C6, IST1, EDA, SLC4A10, HEXA-AS1, GCDH, HTRA1, KCNJ3, AMELY, TP53AIP1, FAM135A, SLC30A4, OR2F2, PIWIL2, IL17A, LCOR, PCDH11X, C3orf18, RAB27A, RECQL5, HTR7, SPR,
PRDM10, PAQR5, ROS1, TLL1, AP4E1, PDLIM1, CABP2, EPB41L5, CORO7, TEF, OTUD7B, XCR1, NOX3, IFNA4, ALAS1, KCNK7, NPAP1, CCZ1, DENND2A, GPR21, IFNA2, POM121L2, IFNA6, ZFTRAF1, VENTXP1,
SOX4, RGS6, TTC22, PSG1, GRID2, DRD2, DRD4, ZNF749, GGA2, UBE2J1, MUSK, ADRA1A, IL12B, RPL12, DRC11, GPATCH3, VIPR2, ZNF440, CALCR, AKIRIN2-AS1, NPY2R, SCAMP5, RPA4, LOC100130741, PDE6C,
RPL30, NABP1, CTAGE1, RPL7, TEP1, RPS15, BTBD7, TAS2R8, NOL11, CRYBG2, FBXL18, ZNF674, CPLANE1, MRM1, MAGEC3, NEU2, TICAM1, RPL9, APC2, TEX28, RBM34, SLC25A42, TNIP1, PRDM11, ALX3,
OR2J2, SNAP25, IFNA16, TNP2, RFPL1, PODXL2, THPO, PAX3, SNRPN, F2RL3, MAD2L1BP, SLCO1A2, CNTN2, TUB, MTF1, H4C7, TBR1, RBMY2FP, MEAK7, HR44, LDHB, VPS11, OMP, SYT12, ST8SIA3,
CCDC82, TACR3, BLZF1, MGC4859, EEF1G, B3GALT1, HYAL3, ABCG4, FAM66D, ELMO2, ZNF132, RAD50, MYO7B, FEZ2, ZNF471, PSORS1C1, EPHB1, GPR75, TRIB1, ADAMTS20, ZNF214, TBX10, IL4R, GLRA3, GRIN2D,
OPRK1, IL12RB2, RANBP17, OR7C1, PDE12, OPRM1, CASP9, DPYSL4, FAM224A, FBXW10B, ST8SIA2, CRHR1, RPS15A, SOX14, BCAN, KIAA1654, NPVF, SLC6A2, GARNL3, ZNF592, LOC145678, DSG2, GCM2, RPL7A, SLC1A7

Down-regulated or lower (300):
EXTL3, STK3, ADCY10, WDR4, TBC1D19, PPARG, LOXL3, CPT1A, BIN3-IT1, PFN1, SLC13A4, KIR3DX1, MAGEB4, SHCBP1L, XYLB, AGAP2, DLGAP2, CEP63, COASY, PPIL6, CRYBA4, LOC100294145, LARGE1, NECTIN1, HOXB8,
EEF1AKMT2, TFDP1, SLC9A8, FKBP14, STXBP5L, CORT, NCLN, ARMC7, RAB11B, CATSPERG, PIK3R3, KCNQ4, BECN1, CCDC85C, FASLG, CLMN, RAD52, THOC5, ZNF384, PHKG2, NAA50, WRN, GIPR, FAM153A, TEX13A,
PRAMEF11, TSSK1B, CBX8, ATAD5, TIMM50, IL25, ENOX2, PIN4, MTUS2, GNAT3, C17orf75, FBXO24, CGGBP1, BRS3, MON2, CCDC177, HLA-DRB4, FANCC, NGFR, AVP, HCG9, RAPSN, OR7E156P, DCAF15, HIF1AN,
NUP214, HOXC11, NF2, API5, ZNF318, SLC25A14, CTDSPL, PIGO, RFXAP, ZNF184, PRRG2, KANSL3, ZFP30, ANKMY1, SBSPON, MECP2, PRRC2B, CDH7, SNAPC3, YIF1B, BCL2, DEDD, G6PC3, SMARCD1, AP3S2,
ZSWIM1, LOC100287483, ACSL6, WNT10B, ETV6, B4GALT6, KHSRP, HOXC13, DCTD, CTDSP1, TBL2, CHTOP, C19orf73, TMEM168, FTSJ1, MEPE, ATG3, GRK4, TACR1, TBP, C2orf42, PIMREG, ELAC1, CEP43, AURKA,
NUP188, DGCR11, CDK2, ELK1, TAFAZZIN, RNF17, CAMKK2, FOXD2, KRT35, PHTF2, CASC3, CFAP46, BTK, HLA-DMA, SNTB2, SPTAN1, TESPA1, KCNJ9, GPR137, NKIRAS2, POLR2A, CIITA, OXCT2, TCL6, ANKH,
SUPT6H, ZSCAN32, CRYBB2P1, ULBP1, CEP152, LRRC40, SDAD1, DCAF1, PRR34, HLA-DRB6, POLR3D, TRAF3, MYOD1, RFX5, YY1, PEX11A, SENP5, SLC39A9, VPS13D, DFFB, LOC647070, CAMK2A, TMEM143, EBF2, LPGAT1,
B4GALT1, ZBTB40, MMP16, CEP250, RBMX2, ZNF747, IFRD2, ATN1, DOC2A, GTSE1, HTR6, CT62, AKAP3, TAF1, TYMS, NXPH4, NYX, KIF20A, PDHX, ROCK1, NKX2-5, COPS7B, POM121L9P, NEK2, ENOX1,
S1PR4, BMP3, COQ7, KIR2DL1, ZNF343, C22orf46P, ZNRF4, AKAP5, C13ORF41, CTDSP2, SEMA3D, SARDH, HCFC1, HAUS5, MLEC, TUBGCP3, CAPN6, CDK16, EPCAM, INE1, MYCBP, NRF1, LZTS1, MYL7, CEP104,
ADGRE5, NOTCH3, UFM1, ADAM7, CDC25C, NEMP1, EXOSC9, ZCCHC4, SF3A2, B9D1, RGSL1, ARHGAP1, RPGR, AMH, R3HCC1, SEC13, FLJ21369, FYN, HOXD9, TADA3, CFAP74, RCN2, PDE1C, PRKCE, CENPO,
TSNAXIP1, PHF2, LOC100507284, CDH15, CAB39, SPTLC2, ACAP2, NCBP2, KLF17P1, FMO6P, EXTL1, CBY1, HUWE1, SAXO6, BIN3, SOX30, RETREG3, RNPS1, GLE1, RHEB, SLC5A2, DAG1, KIAA0509, ARIH2, CDK13,
TMUB2, C1orf159, POFUT2, C2CD2L, TTC21B, TRPC7, DCLRE1A, NBR2, GTPBP8, KLKB1, ANGEL1, FANCA, TNKS, BMP10, FAM182B, BRCA1, VENTX, CACTIN, S100A5, POU6F1, FLJ11292, MED31, RPL32, CACNG5, SMC4

Gene set: CD97 knockdown 96h A375
